Gene set: Prmt6 Knock-Out Nt2 D1 GSE107611 1
Species: Homo sapiens
Database: Enrichr library RNAseq Automatic GEO Signatures Human
Study: GSE107611
Set type: genes differentially expressed between conditions of a GEO RNA-seq study

Up-regulated or higher (250):
ACTA2, ADGRA2, ADRA1D, AEN, AIFM2, AJM1, ALDH1A2, ANK1, ANKRD20A5P, ANXA2R, APLP1, ARHGAP1, ARHGEF40, ATF6B, ATP7B, ATP9A, BAX, BBC3, BFSP1, BX004987.1, C21orf58, CABLES1, CADM4, CALCB, CALHM6,
CDC37, CDIP1, CDK20, CDKN1A, CDKN2C, CECR7, CHPF, CIMAP3, CKAP4, COL4A1, COL4A2, COMT, COPZ2, COQ9, COX4I1, CPZ, CRELD2, CRTAC1, CRTC3, CSRP2, CST2, CTRB2, CXCL14, CYB5R3, CYFIP2,
DAB2, DAP, DCC, DCHS1, DDB2, DDRGK1, DHRS2, DKK1, DNASE1, DNM2, DPYSL4, DUX4L26, DUX4L50, DUX4L9, EDA2R, EMC10, ENTPD3, EPHA2, EPHX1, ERGIC3, EVX1, EVX2, FAM90A28P, FAP, FAS,
FBLN5, FDXR, FJX1, FRMPD2, FSCN2, GADD45B, GATA4, GBA1LP, GDF15, GLIS3, GLTP, GMPPA, GOLGA2, GPR143, GPX3, GSS, GUSBP1, H2BC12, H2BC21, HAND2, HDGFL1, HEXA, HOXA10, HOXA11, HOXA13,
HOXA6, HOXA9, HOXB13, HOXB9, HOXC11, HOXC13, HOXC6, HOXD10, HOXD11, HOXD12, HOXD13, HOXD9, HSPA1A, HSPB8, HTR1E, HTRA3, IFNGR2, IGFBP3, INPP5D, IQCN, ISM1, ITGA11, KEAP1, KIFC3, LEFTY1,
LIF, LMO2, LOXL4, MAGED2, MAGED4, MAGEH1, ME3, MFGE8, MIR1915HG, MPP4, MTX1, MYO16, MYO7B, NEFL, NEFM, NFKBIA, NID2, NSFL1C, NTN4, OLR1, OR8S1, OSR1, OXCT1, P3H1, P3H4,
P4HA2, P4HB, PCDH17, PCDHB14, PCDHB16, PCDHB9, PCDHGA11, PCDHGB8P, PELO, PHF2, PHKA1P1, PHLDA3, PIGS, PITX2, PLK3, PLXNB2, PMEPA1, POFUT2, POLH, PPIC, PPIF, PPIL2, PPM1F, PRAC1, PRAC2,
PRAG1, PROK1, PRSS23, PTCHD4, PTGER4, PTGFRN, PXDC1, RAB32, RAVER1, RBCK1, RDH10, RELA, RHBDF1, RIBC2, ROBO2, RP11-119J18.1, RP11-61L23.2, RPL29P19, RTL5, SAMD11, SAMD5, SCYL1, SDF2L1, SEC61A1, SERPINB6,
SESN2, SIGLEC14, SIL1, SIRT2, SLC12A4, SLC23A2, SLC3A2, SLC43A3, SLC6A17, SLFN11, SLITRK5, SMAD7, SNAP25, SNX18P12, SNX18P13, SNX18P26, SPARC, SPATA18, SQSTM1, SRA1, SSR2, SST, ST3GAL2, STX5, SZT2,
TBC1D20, TBX2, TGFB3, TIPE3, TLL1, TMED9, TMEM63A, TMEM80, TNFRSF10B, TNFRSF10C, TNFRSF10D, TOM1L2, TOP3B, TSPAN11, TSPAN9, TTYH3, TWIST1, TYK2, UBE2L3, UNC5B, WASH2P, WASHC1, WDR25, ZCCHC12, ZNF843

Down-regulated or lower (250):
ABCC4, ABHD18, ACOX2, ACTR2, ACVR2B, ADAM17, ADRA2B, ADSS2, AGPAT5, AIDA, AK3, ALOX15, ANAPC1, ANGEL2, ANO10, APCDD1L, API5, ARK2N, ASPNAT, ATL2, AURKC, BAG4, C10orf105, C12orf56, C5orf58,
CACNA1S, CALM1, CALM2, CAMKK1, CAPRIN1, CCDC138, CCDC174, CCDC6, CCDC66, CCNA2, CCNJ, CCR7, CCT4, CD79B, CDC42SE2, CDV3, CENPA, CENPVL1, CHAC2, CHRDL1, CKB, CLDN12, CMTM6, CNOT10, COP1,
CPSF3, CTNNA2, CTSV, CTTNBP2, CYRIB, DCP1A, DCX, DDX20, DEPDC1B, DESI2, DHX57, DLEC1, DNAAF10, DNAAF2, DPY19L2P1, DYNC1LI1, ELOVL5, EML4, EXOC6B, FAM20B, FAM216A, FAM76A, FARSB, FBXO11, FBXO28,
FEZ2, G3BP2, GASK1A, GCNT1, GDPD2, GEN1, GLCE, GNAL, GNPAT, GPATCH11, GPR63, HDAC9, HEATR5B, HYAL1, IARS2, IFRD1, IMMT, INPP5F, ITGB1BP1, ITPR3, JPH4, KCTD6, KIAA0408, KIAA1143, KIF1B,
KLHL23, KPNA4, KRAS, LCLAT1, LDAH, LGALSL, LONRF1, LPAR5, LRRC8D, LRRFIP2, LRRN1, LTA4H, LYPLA1, MACIR, MAK16, MBOAT2, MCFD2, MEDAG, MELK, MFNG, MOB1A, MORF4L1, MPPED1, MRPL35, MRPS9,
MSL2, MTAP, MTHFD2, MUC16, MUC4, MX2, NAP1L2, NBEAL2, NCBP1, NDC1, NEK3, NGLY1, NHS, NIFK, NMNAT2, NOL10, NOS1, NPHP1, NRADDP, NRCAM, NRXN2, NUP58, OGT, OXSR1, PAXBP1,
PCBP3, PCYOX1, PDCD6IP, PDE7A, PECAM1, PHF7, PHTF1, PITPNB, PITPNM3, PLCB4, PNMA2, PNPT1, PNRC2, PPM1B, PPM1J, PPP1CC, PPP1R21, PPP2R2A, PPP2R5A, PRMT6, PSAPL1, PSME4, PTBP3, PTCD3, PUM2,
RAB10, RAB5A, RAD18, RAG1, RAPGEF5, RAVER2, RBM12B, RCAN3, REV1, RFC3, RIMKLB, RMND5A, RNF157, RNF38, RP11-141O19.1, RP3-403A15.5, RP4-595K12.2, S100B, SANBR, SCML2, SELENOI, SEMA3F, SEPTIN10, SEPTIN2, SFMBT1,
SGO1, SLC16A1, SLC18A2, SLC30A6, SLC35A5, SLC66A3, SLC6A15, SLIT1, SOX10, SOX21, SPATA12, SPOCK1, SRPK1, SRSF7, STRN, SUPT3H, SWT1, TAF1B, TARBP1, TARDBP, TBC1D4, TBC1D5, TDRD12, THADA, THUMPD3,
TIA1, TJP3, TMEM170A, TMEM255A, TRMT61B, TSLIG2, TSLIG3A, TTC27, UBXN2B, UCP2, USP3, USP51, WDCP, WDR35, WDR43, WDR48, XK, XPO1, XPR1, ZC3H8, ZFP92, ZNF501, ZNF512, ZNF562, ZSCAN30
